Organism: Homo sapiens
Source: CM4AI KOLF21J CRISPRi Gene Perturbation Atlas, Harmonizome

Up-regulated genes (236):
A1CF, ABCD1, ACE2, ADRA1D, ADRB2, AGXT2, AMBP, AMH, ANGPTL3, ANKRD63, ANXA10, ARL11, ASTL, ATP13A4, ATP7A, BATF2, BFSP2, BICC1, BMX, BPTF, C10orf90, C10orf95, C17orf78, C1QTNF9B, C2CD4B,
C2orf80, C7, CABP7, CARD6, CASQ1, CBR4, CCDC116, CCDC121, CCDC187, CCK, CD160, CDKN2A, CEL, CENPA, CENPB, CEP295NL, CFAP299, CHST5, CIDEA, CIDEC, CITED2, CLCNKB, CLDN14, CLDN16, COL19A1,
COMP, COX8C, CRB1, CTRL, CYTH3, DEK, DEPDC7, DIPK2A, DKK1, DLK1, DNAJC11, DRP2, DSG1, DTHD1, DUSP29, DYNLRB2, EDNRB, EPPIN, EXD1, EZHIP, FAM177B, FAM209B, FAM81B, FBXL3, FER1L6,
FGF7, FNDC1, FOLR1, FXYD7, FYRD1, GAPDHS, GATA3, GGPS1, GLIS1, GPR146, GPR17, GPR26, GPR35, GPR68, GTPBP10, H2BC5, H4C14, HES3, HIGD1C, HNRNPH3, IGF2, IL12RB1, IL18R1, IL1R1, IL5RA,
ISM2, ITFG2, JAM2, KCNE1, KCNS1, KCTD10, KCTD3, KIF19, KLF4, LAMP5, LEAP2, LGI1, LIF, LMX1A, LOC114841035, LOXL4, MAB21L1, MAP2K2, MAP3K21, MAPK11, MARCHF10, MCHR2, MEP1A, MFAP5, MMP26,
MOV10L1, MRC1, MROH5, MROH8, MRPS15, MSMP, MTRR, MUC6, MUCL3, MUSTN1, MXRA8, NELL1, NLRP1, NMBR, NOMO3, NOTCH2NLB, NPSR1, NUTM2A, NXPE1, NXPH3, OOSP3, OR13G1, OR51G2, OR52B6, OR56B1,
OR6B1, OSTN, PAX6, PAX7, PCDHGA1, PDCD1LG2, PDCD6, PEX12, PGAM4, PGBD4, PIH1D2, PLA2G2C, PLCXD1, PLEKHG7, PNLDC1, PRB1, PRR15L, PRRT1B, PRSS38, PRSS57, PTGDR, PTGER4, PTPN13, RD3, REELD1,
RGS11, RPP30, RTKN2, SACK1A, SCN7A, SDSL, SERPINA11, SERPINF2, SFTA2, SHD, SIGLEC7, SIM2, SIX3, SKOR1, SLA2, SLC12A6, SLC25A31, SLC28A1, SLC35H1, SLC39A8, SLC5A7, SLC6A17, SLC7A14, SLCO2B1, SMPX,
SNAI1, SPATA22, SPIB, SPOCK2, SRD5A2, SST, SSTR1, ST14, STMND1, STX11, SVOPL, SYT5, TAS2R13, TAS2R19, TBPL2, TEKT5, TFDP1, TFDP2, TLDC2, TMEM132D, TMEM50B, TMEM71, TPR, TUBA4B, UACA,
UPK1A, UPP1, UTP23, VTCN1, XKR3, XPNPEP2, ZCCHC12, ZFP57, ZFTA, ZNF320, ZNF441

Silenced gene: SDHAF2
